Organism: Homo sapiens
Source: Harmonizome dataset CM4AI KOLF21J CRISPRi Gene Perturbation Atlas
Set type: gene perturbation
Association: gene-gene perturbation associations by differential expression of gene A following perturbation of gene B
Measurement: gene expression by RNA-seq

Increased expression (271):
CD5, KRT20, ZBTB42, APLN, SH2D6, GJA10, OR2AG1, GJB3, DMRTC1B, CEP295NL, ADH1A, RPE65, ALPK2, CNTNAP4, PGBDF, TNFRSF13B, CHADL, WDR87, AKR7L, ADGRE3, SPINK1, PRICKLE4, PRELP, BTC, TRIM10,
PON1, TNNI2, PECAM1, UNC45B, CHRNB3, MPP4, LOC105378220, EMCN, DDX53, PRSS21, HRG, SOST, FXYD3, PSD2, PITX1, AREG, LDHC, BMP3, ANKRD34A, NOTUM, GUCY2F, TDRD6, FSCN2, CRH, CPB1,
RLN3, LGI1, MUC20, TREML2, ATOH8, IRX4, FOLR1, CFAP144, UNC93A, ROPN1B, ST6GALNAC2, SCEL, TRPC7, PLN, SLC2A5, TMPRSS6, TMPRSS3, TMEM276-ZFTRAF1, SPATA25, MAGIX, OR10H3, MISP3, ZC3H11C, HSFX4, IRF2-DT,
C1orf232, PRRT1B, SMIM31, MINDY4B, LHFPL7, MUCL3, JAML, CPHXL2, H3-5, ARL14EPL, PARVG, CASP14, CCR9, CDSN, LECT2, C1QTNF9, TLR4, PIK3CG, TUBA3D, PCDHB10, LOC390937, USH1G, MEP1B, ATP2B3, C6,
SLC22A8, PRDM7, C4orf50, PCDHGC4, WNT9B, NPIPB8, TAS1R1, FAM131C, SAMD11, IL1R2, BLNK, CAPN8, MS4A6E, RUFY4, TTC16, ZFP92, CCL24, CT55, GRIN1, KLK15, SLC13A2, GP2, SERPINA5, CHRNA1, IL17REL,
PRSS55, ZMYND10, CTSF, AGAP2, LY96, ESAM, PHOSPHO1, APOH, KRT3, GP5, P2RY13, CXCR6, DGCR6, C2orf66, NPBWR1, FAM177B, TMEM204, KLHL41, SLC7A9, HMGCS2, CBX8, HHATL, SYNE3, LMOD2, FOXE3,
RSPH10B, CCDC27, AQP9, AQP7, COX6A2, ARR3, GML, MS4A12, TMEM156, ADRA2A, SNTN, SFTA2, PTBP3, CNGB1, GALNT15, FKBP1C, CLEC18B, UMOD, SLC17A2, BTG4, ITGAD, STOML3, LANCL3, MZB1, GALNTL5,
CT45A5, ADAM29, ADRA1B, LYZL1, CD8B, TRPM8, CSF3R, TBC1D28, LY6G6D, ALOX15B, C1orf105, EFCAB12, CLCA2, OR11G2, AQP1, TMEM86B, RAB9B, CLC, PCSK4, GNPTAB, LOC122526780, SOS1, HNRNPL, RBP5, PMEPA1,
GASK1A, SYCP2L, MPV17L, WNK1, ACTL6A, IRGM, SLC23A3, KYNU, CADM2, TRIP6, AK9, HARS1, KIF27, BLM, FURIN, ANK3, SPOCK1, C19orf38, FHL2, ACSM6, ACOX2, ANXA1, KLHL25, COL25A1, DOCK2,
INVS, ZNF205, SPATA6, UPF3A, LRCH3, MAP3K15, ZFHX4, CLK1, SMIM17, SMIM41, ZNF536, FNBP1, ADAMTSL2, TMPRSS11D, PLEKHM1, SLC43A1, CCDC157, CCDC92B, SMPDL3A, LACC1, IL11, PATZ1, RAD9A, SIK2, ELMO1,
SIL1, KLF3, IKZF2, BCAT1, EDARADD, STXBP3, SMC3, IMMP2L, BCDIN3D, CREB3L4, DLL3, KCNH7, MRPS9, ECHDC2, RASGEF1B, PIKFYVE, RNF212B, ZBTB20, PTCH2, FAM217A, STRADB

Decreased expression (114):
TCN1, TUBB1, OPRK1, WLS, TRPV3, TDRD1, DCAF12L2, PNKD, LRRC10B, SMC1B, FADS6, CBFA2T3, MYO1G, WFDC10B, SPINT4, C5orf47, KLHL26, CLNK, MANSC4, PCDHA11, GPRC6A, PROC, HLA-G, OVOL1, GJD2,
PTPRH, SCUBE3, SLC5A2, SPAM1, ATXN7L2, ZFP57, ENTPD3, LGALS4, PDLIM1, MRPS18C, MED27, ZFP3, NPY1R, FKBPL, CTCFL, CHAC2, TM6SF2, UBAC1, PPIA, NAGA, SOAT1, SIRAL2, RPL3, ZNF747, NAV2,
IRF2BP2, MPDZ, YDJC, NAIF1, ZBTB33, PHF19, OR2AG2, FAN1, TMEM60, FGFR1OP2, NEU1, EEF2K, TGFB3, GTF3C3, GPNMB, MAP3K6, APLP2, H4C13, INKA1, CYP11A1, LAMC3, PTGR3, ADM5, PLEKHG5, EFHB,
ITLN2, EYA1, SHROOM1, SMIM1, SRP68, GRK2, PGAM5, POLR1D, KDM4C, FBXO15, ZBTB48, SETD5, FBXL18, FAM161A, PRELID1, SMG7, CACHD1, ZNF653, GTSE1, ZNF622, USPL1, PPA1, UBXN4, CTSA, USB1,
CHRNB1, TAP2, SNX30, UBALD1, SEC31B, FILIP1, SFMBT2, ARMCX6, COL16A1, FAM124B, SLC9A1, ZNF213, OTUD6B, METAP1

Gene set: MST1
macrophage stimulating 1. The protein encoded by this gene contains four kringle domains and a serine protease domain, similar to that found in hepatic growth factor. Despite the presence of the serine protease domain, the encoded protein may not have any proteolytic activity. The receptor for this protein is RON tyrosine kinase, which upon activation stimulates ciliary motility of ciliated epithelial lung cells. This protein is secreted and cleaved to form an alpha chain and a beta chain bridged by disulfide bonds. [provided by RefSeq, Jan 2010] (NCBI Entrez Gene Database, 4485)
